Organism: Mus musculus
Source: Enrichr library RNAseq Automatic GEO Signatures Mouse
Set type: genes differentially expressed between conditions of a GEO RNA-seq study

Up-regulated or higher (250):
1500009L16Rik, 1810055G02Rik, Abat, Abhd14b, Abhd6, Ablim2, Acy1, Adissp, Adk, Adra2b, AI413582, Aifm2, Aldh1b1, Aldh4a1, Ap3m2, Aplp2, Por, Arid3b, Arl3, Atg12, Atp2a3, Atp6v0b, Atp8b3, BC107364, Bex4,
Bid, Blvrb, Bmp8a, Borcs5, Btg2, Bzw2, Camkv, Carhsp1, Ccdc92, Cd164, Celf5, Cfap90, Cgn, Chchd7, Chga, Chgb, Chp1, Chst12, Cisd3, Ckmt1, Cldn10, Clybl, Cmtm6, Cnnm4, Col8a2,
Crispld2, Csdc2, Ctr9, Cyb561, Cyb5rl, CYHR1, Cyp2u1, Cyp39a1, Cyp46a1, Cystm1, Dbpht2, Deptor, Dap3, Dnaaf3, Dnm2, Dpf1, Dynll2, Eaf2, Efna2, Efna3, Elapor1, Elmo2, Elovl2, Elovl4, Emc8,
Ethe1, Etnk1, Extl1, Fam131c, Fam81a, Fbxo36, Fsd1, FUT10, Gabarapl2, Gart, Gca, Gcat, Gchfr, Gng7, Got1l1, Gpr160, Grpel1, Gstt3, Gtf2e2, H1f0, H1f2, H2-Ab1, H2-T24, H2ac25, H3f3b,
Habp4, Hagh, Hapln4, Hdac1, Hmga1, Hsdl2, Hspa2, Htatip2, Idh3a, Inpp4a, Kcnab2, Kif1a, Kifc2, Klf14, Lcmt1, Lhx6, Lin7b, Lmx1b, Lonp2, Lrp11, Lrrc20, Lzts1, Mad2l2, Map1lc3b, Map2,
Map7d2, Mapk8ip2, Mapt, Mast3, Mfsd12, Mgat5, Micu1, Mknk1, Mknk2, Mlf1, Mpp7, Msh5, Mt1, Myl12b, Napepld, Ncam1, Ncan, Ndrg3, Ndufa12, Nfe2l3, Nkiras1, Nmnat2, Nptn, Nrbf2, Nrip3,
Nrsn1, Ntmt1, Ostm1, Otulinl, Paqr5, Pbx4, Pcp4l1, Pctp, Pde9a, Pdlim4, Pdlim5, Pdxk, Pfkp, Pigf, Pgpep1, Pitpnm1, Plin5, Pmm1, Pnma2, Polr3gl, Pou3f1, Pou4f1, Ppm1j, Prkaca, Pttg1,
Rab11fip1, Rab11fip4, Rab26, Rab37, Rab3d, Rbm4b, Reep1, Reep2, Reep6, Resp18, Rhof, Ric3, Ripk3, Rita1, Rnf181, Rpa1, Rps3a1, Rundc3a, Rwdd2a, Saxo6, Sgtb, Sir2l1, Slc29a4, Slc30a3, Slc5a5,
Slc68a1, Slc8b1, Snap25, Snd1, Snupn, Snx31, Sord, Sowahc, Stac2, Stat2, Stoml1, Sult4a1, Suox, Susd3, Sv2a, Syce2, Syngr3, Syp, Tango2, Taok3, Tceal5, Tdrkh, Tesc, Tex2, Tgoln1,
Tiparp, Tmc7, Tmem151a, Tmem184c, Tmem50b, Tmem59l, Tom1l2, Tpd52, Tpd52l1, Trim62, Tspan13, Ttc1, Ttll1, Tubb2b, Tubg1, Txnip, Ube2h, Uchl1, Uchl3, Vdr, Ypel5, Zcchc12, Zcchc17, Zfp612, Zfyve27

Down-regulated or lower (250):
Cd276, Ogn, Ing4, Ubb-ps, Serpinh1, Tmem163, Clmp, Rps18-ps5, Gm5641, Sparcl1, BC024978, Tpm3-rs7, Tshz2, Crebbp, Wdr13, Rin2, Rps3a3, Ddx5, Plpp5, Rps3a2, Slco1c1, Maml2, Nr2f1, Phgdh-ps1, Phpt1,
Scfd1, Hmgn2, Ms4a7, Poglut3, Smc1a, Mov10, Hhat, 2410002F23Rik, Trim65, Rps7-ps3, Parva, Fbn2, Zbtb38, Ppp1cb, Tmod1, Vamp8, Gtf3c6, Cmtm3, Nme2, Emp3, Ppp1ca, Nsg1, Sfxn5, Herpud1, Spry2,
Cul1, Ubash3b, Tdrd3, Gm10123, Coq7, Adgre1, Ppia, Dclre1a, Chrac1, Pou3f4, Polr2m, Nfia, Copg1, Galnt7, Tmem80, Gpx7, Plp2, Chd3, Nradd, Ednra, Hmgb1, Rbp1, Atf4, Fap, Plin2,
Rab11b, Morf4l1, Opcml, Tmem265, Il17re, Cpxm1, Rbm3, Trpm3, Brd9, Zfhx3, Dhrs4, Cr1l, H2af-ps2, Borcs7, Col8a1, Crym, Mal, Larp7, Banf1, Uqcrb, C3ar1, Hipk1, Cops3, Gm15459, Man1a2,
Cxcl12, Mcm3, Chmp3, Atp5f1e, RP24-78F23.1, Gm10182, Zfx, Ifitm3, Wnt5a, Tgfb1i1, Marcks, Ccdc12, Tubb5, Eif4g2, Ap1m1, Prr5l, Srpx, Rcbtb2, Plod3, Emcn, Tmed1, Ptrhd1, Cryab, Gm13456, Mrpl48,
Mal2, Prss23, Zpld1, Ccnd1, Tsn, Aip, Rarb, Pmp22, Tceal8, Nfib, Ruvbl1, Nedd4, Hemk2, Bcl7b, Maged1, Hdgf, Spag7, Ddr2, Hmgb3, C1d, Taf9b, Arhgap24, Nrp1, Mpzl2, Ccnj,
Gm7901, Chad, Amotl1, Ldhb-ps, Slc44a3, Mbd3, Rnh1, Cetn3, Txnl4b, Zfp868, Stat6, Col11a2, Ech1, Gm7125, Fam3a, Abcb8, Rbms3, Tm4sf1, U2af1l4, Bmp5, Gm6594, Irak1, Gstz1, Gm8797, Ing3,
Hnrnpk, Peg12, Psmb10, Gm9847, Ltbr, Limch1, Nupr1, Acyp2, Vldlr, Ppp2r5c, Anp32b, Dpy19l1, Cflar, Lrrn3, Myc, Stx4a, Wnt9a, Fis1, Acot2, Gm12222, Eif4a1, Znhit1, AI593442, Ctsk, Tgfb3,
Aldh1l2, Opa3, Gprc5c, Tmem229a, Lrrc75b, Pck2, Calml4, Tmem214, Fli1, Fam219b, Zfp637, Shisa4, Islr, Csad, Cd53, Dnajb12, Cnpy4, Akt2, Ptp4a2, Cdh11, Cldn3, Pccb, Lyz2, Ufc1, Fshb,
Fcer1g, Dio2, Serping1, Comt, Ubxn8, Anp32e, Ltbp1, Nacc2, Mmp14, Vps36, Ing5, Tmem176b, Rprm, Csde1, Clic1, Mpdu1, Anapc13, Lpar1, Sephs1, Cplx2, Bcat1, Nav2, Set, Gm6756, Zfp873

Set: Splicing-Dependent Rest Deafness Corti GSE111603 3
Study: GSE111603
